Set: chlortalidone-3198
Species: Homo sapiens
Database: Enrichr library Old CMAP
Set type: genes differentially expressed after treatment with a drug or compound
Resource: http://www.broadinstitute.org/cmap/

Up-regulated or higher (100):
- ABCA7 (ATP binding cassette subfamily A member 7)
- ABCA8 (ATP binding cassette subfamily A member 8)
- ADAM8 (ADAM metallopeptidase domain 8)
- AFDN (afadin, adherens junction formation factor)
- ALOX12 (arachidonate 12-lipoxygenase, 12S type)
- APOC4 (apolipoprotein C4)
- ASPN (asporin)
- ATN1 (atrophin 1)
- BEGAIN (brain enriched guanylate kinase associated)
- BGN (biglycan)
- BTN3A3 (butyrophilin subfamily 3 member A3)
- BTRC (beta-transducin repeat containing E3 ubiquitin protein ligase)
- C1orf21 (chromosome 1 open reading frame 21)
- CACNA1D (calcium voltage-gated channel subunit alpha1 D)
- CCL23 (C-C motif chemokine ligand 23)
- CCR5 (C-C motif chemokine receptor 5)
- CD36 (CD36 molecule (CD36 blood group))
- CD58 (CD58 molecule)
- CD6 (CD6 molecule)
- CFLAR (CASP8 and FADD like apoptosis regulator)
- CNTNAP2 (contactin associated protein 2)
- COL14A1 (collagen type XIV alpha 1 chain)
- CORO2B (coronin 2B)
- CPB1 (carboxypeptidase B1)
- CR1 (complement C3b/C4b receptor 1 (Knops blood group))
- CREM (cAMP responsive element modulator)
- CSDC2 (cold shock domain containing C2)
- CXCL6 (C-X-C motif chemokine ligand 6)
- CYP3A5 (cytochrome P450 family 3 subfamily A member 5)
- DCBLD2 (discoidin, CUB and LCCL domain containing 2)
- DGCR8 (DGCR8 microprocessor complex subunit)
- DPYS (dihydropyrimidinase)
- EDN1 (endothelin 1)
- EFEMP2 (EGF-like fibulin extracellular matrix protein 2)
- ENPP1 (ectonucleotide pyrophosphatase/phosphodiesterase 1)
- FSCN1 (fascin actin-bundling protein 1)
- GJA4 (gap junction protein alpha 4)
- GLUD2 (glutamate dehydrogenase 2)
- GPC3 (glypican 3)
- GPR27 (G protein-coupled receptor 27)
- GPR85 (G protein-coupled receptor 85)
- GSK3A (glycogen synthase kinase 3 alpha)
- HBS1L (HBS1 like translational GTPase)
- HFE (homeostatic iron regulator)
- HLA-DPA1 (major histocompatibility complex, class II, DP alpha 1)
- IL2 (interleukin 2)
- INPP5B (inositol polyphosphate-5-phosphatase B)
- KCNAB2 (potassium voltage-gated channel subfamily A regulatory beta subunit 2)
- KCNQ2 (potassium voltage-gated channel subfamily Q member 2)
- KLHL22 (kelch like family member 22)
- KMT5A (lysine methyltransferase 5A)
- KRT15 (keratin 15)
- KRT6B (keratin 6B)
- MAN1C1 (mannosidase alpha class 1C member 1)
- MGAT2 (alpha-1,6-mannosyl-glycoprotein 2-beta-N-acetylglucosaminyltransferase)
- MSR1 (macrophage scavenger receptor 1)
- MUC2 (mucin 2, oligomeric mucus/gel-forming)
- MYCN (MYCN proto-oncogene, bHLH transcription factor)
- MYH14 (myosin heavy chain 14)
- NEUROD1 (neuronal differentiation 1)
- NMUR1 (neuromedin U receptor 1)
- NOS1AP (nitric oxide synthase 1 adaptor protein)
- NOX5 (NADPH oxidase 5)
- NR4A2 (nuclear receptor subfamily 4 group A member 2)
- NT5M (5',3'-nucleotidase, mitochondrial)
- ODAD2 (outer dynein arm docking complex subunit 2)
- OR1D2 (olfactory receptor family 1 subfamily D member 2)
- OR1G1 (olfactory receptor family 1 subfamily G member 1)
- OR7C1 (olfactory receptor family 7 subfamily C member 1)
- OSGIN2 (oxidative stress induced growth inhibitor family member 2)
- PAK1 (p21 (RAC1) activated kinase 1)
- PDE7B (phosphodiesterase 7B)
- PLEKHH3 (pleckstrin homology, MyTH4 and FERM domain containing H3)
- PRSS12 (serine protease 12)
- PSD4 (pleckstrin and Sec7 domain containing 4)
- PTEN (phosphatase and tensin homolog)
- PXDC1 (PX domain containing 1)
- RBFOX1 (RNA binding fox-1 homolog 1)
- RNF5 (ring finger protein 5)
- RTEL1 (regulator of telomere elongation helicase 1)
- SIGLEC6 (sialic acid binding Ig like lectin 6)
- SIRT5 (sirtuin 5)
- SLC25A30 (solute carrier family 25 member 30)
- SLC5A5 (solute carrier family 5 member 5)
- SLC7A9 (solute carrier family 7 member 9)
- SLPI (secretory leukocyte peptidase inhibitor)
- SOAT2 (sterol O-acyltransferase 2)
- SRSF5 (serine and arginine rich splicing factor 5)
- STX7 (syntaxin 7)
- TAS2R10 (taste 2 receptor member 10)
- TBX2 (T-box transcription factor 2)
- THY1 (Thy-1 cell surface antigen)
- TLX2 (T cell leukemia homeobox 2)
- TNS1 (tensin 1)
- TRIM21 (tripartite motif containing 21)
- TUBB1 (tubulin beta 1 class VI)
- ULBP1 (UL16 binding protein 1)
- ZFYVE9 (zinc finger FYVE-type containing 9)
- ZNF280B (zinc finger protein 280B)
- ZNF287 (zinc finger protein 287)

Down-regulated or lower (100):
SOCS7, RPL10L, RELN, QSER1, SLC39A1, FAM186A, LDHB, TGFB1I1, PLEKHO2, ITPKB, KRTAP2-4, GRTP1, OTUB2, SLC44A1, DYRK3, POM121, RUNDC3B, CLSPN, NRSN2, DPY19L1P1, IL15RA, MYOZ3, CRYBB2P1, HOXC8, ABCC2,
LRP3, CSF1R, KLF2, ZNF767P, PCDHB3, SSBP3, ANKFY1, HOXC10, RNF122, KDM5C, GPX1, SAA4, OAS3, ARHGDIB, MCOLN3, RAD54L2, GABRG2, H2BC4, FAM53B, ELAVL3, DNMT3A, ALOX5AP, ZBTB48, DAGLA, CXCR2,
VIM, CYP26A1, GSTCD, SPHK1, RASL11B, CCDC85C, CLCN6, WDCP, PSAT1, HNRNPA3P1, TPT1P8, HIVEP3, STARD3, UBQLN4, AXIN1, MTA2, TRMT9B, SRGN, ITGA10, KIF13A, ACSF2, XK, ZNF227, ERN2, ITGA3,
MAPK8IP1, C8ORF60, PLEKHF1, ADCY6, KRT13, NDOR1, ARHGEF17, NFKBIL1, EXD3, FAM169A, SCUBE2, FANCE, CHMP6, SNAPC2, LYZ, TTC33, CRYBG3, NIPAL2, TRPM4, A4GALT, ANXA2P3, ZNF74, CDKN2D, TRAPPC14, B3GNT3
